# Type 2 diabetes mellitus C0011860 rat GSE6428 sample 291

Organism: Rattus norvegicus
Source: Enrichr library Disease Perturbations from GEO
Set type: genes differentially expressed in disease samples or models against controls
Resource: http://www.ncbi.nlm.nih.gov/geo/

Up-regulated or higher (269):
Pcp4, Cox5b, Rps16, Mrpl27, Rab11a, Psma2, Ndufb4, Cat, Dynll1, Pzp2, Slc25a4, mt-Co2, Rab28, Sord, Acss2, H2az2, Atp5mc3, Mrps12, Ndufa2, Txnip, Ins2, Gsta1, Fcf1, B2m, Yipf4,
Sult1b1, Dynlrb1, Tcn2, Sdhaf1, Vkorc1, Ifi27l2a, Ftl1, Ak3, Atp6v0e2, Chchd2, Fmc1, Emb, Vsig10, Selenoh, Rps12, Bud31, Fth1, Ccs, Atp5mk, Adipor1, Txndc17, Pdcd6, Egr1, mt-Cytb, Zmynd11,
Cox8a, Taf10, Arl6ip5, Tkfc, C8h15orf61, Polr2j, Scpep1, Tstd3, Cd47, Selenow, Ndufa1, Eif6, Skp1, Hsd17b11, Lamtor5, Mdh2, Tnks2, Acaa2, Eif4h, Smim20, Mgst1, Ca2, Rnf103, Ap2m1, Mrps17,
Adh5, Nup62, Fah, Rplp0, Trappc1, Cox7c, Anapc5, Ap3s2, Phb2, Hspe1, Ugt2b15, Slc31a1, Fam20b, Folr1, Rpl41, Nfs1, Rnf14, Dram2, Ptgr1, Decr1, Id1, Ssna1, Higd2a, Atp5mc2, Ephx1,
Snca, Ndufs6, Ddx17, Ndufa11, Cd151, Gng3, Rpl11, Rpl19, Gnpda1, Cndp2, Gss, Bola1, Vdac1, Ndufc1, Vamp8, Psmb4, Rab6a, Fau, Nefl, Tma7, Cox7b, Ubc, Cript, Atp5mg, Lamtor2,
Ugt2b7, Ubd, Ppp1cc, SETD8, Skil, Sct, Aldh9a1, Uqcr10, Chmp2a, Atp5f1c, Tmbim6, Hikeshi, Ndufb10, Pigp, Rpl22l1, Psmb1, Prdx4, Ctsd, Cisd1, H3f3b, Micos13, RT1-M3-1, Atg3, Urod, Nsmce4a,
Mrpl32, Pdap1, Cops9, Pbx3, Atp6v1b2, Rpl21, Pdhb, Romo1, Slc25a39, Ifi35, Stau1, Naa20, Cops6, Serinc3, Hacd2, Cox17, Ifi27, Anapc13, Atp5mf, Uqcrq, Ei24, Ap2s1, Steap2, Ezr, Gapdh,
Sri, Lamtor4, Uba1, Sdhb, Csrp2, Id2, Commd3, Eif2ak1, Ccni, Rps8, Prdx1, Etfb, Tmem59, Bri3, Rpl15, Tmem14c, Cltc, Ppp3ca, Mrpl42, Cyb5a, G6pc1, Ppia, Sf3b6, Mrpl18, Sypl1,
Cdkn2c, Ndufb11, Hypk, Lamp2, Krcc1, Tspan4, Ube2e1, Aldh1a1, Polr2k, Rpl23, Glo1, Uqcrh, Tmem41a, Idh1, Qdpr, Zfand6, Ubb, Psenen, Coxfa4, Cox6b1, Nnt, Tmbim4, Ppme1, Tmem126b, Park7,
Htatip2, Arxes1, Rab3ip, Ins1, Xpr1, Rnf128, Rps27, Supt4h1, Elob, Atp5f1b, Tspan3, Myl6, Cyp4f1, Cox4i1, Id3, Prnp, Mmd2, Pabpc1, Armcx2, Cox6c, Fchsd2, Sod1, Akr1c12, Zdhhc9, Prxl2a,
S100a13, Atp5pd, Grcc10, Sccpdh, Tpi1, Atp5po, Serpina1, Acy1, Ndufa6, Rnaset2, Ndfip1, Tsen34, Mmd, Paip2, Dnaja1, Psat1, Ndufa3, Cox6a1, Snrpb

Down-regulated or lower (331):
Abcc8, Acly, Actg1, Akap7, Akr1a1, Aldh18a1, Ambp, Amigo2, Anxa5, Ap3m1, App, Arf1, Arhgdia, Arpc1b, Atf5, Atp2a3, Atp6v1a, Azin1, Bace2, Bambi, Bccip, Bmp3, Btg1, C1galt1, C1qbp,
Calm1, Calr, Calu, Canx, Cck, Ccnb1, Ccng1, Cct2, Cct3, Cct4, Cct5, Cct7, Cd164, Cd81, Cdh1, Cdk1, Cds1, Cfl1, Chga, Chgb, Clptm1l, Cmpk1, Coa3, Copa, Copb1,
Copb2, Cope, Copg2, Cpe, Creld2, Cse1l, Csnk2b, Cycs, Cyp4a8, Cyp51, Cystm1, Dazap2, Dbi, Ddc, Ddx39a, Ddx39b, Ddx3x, Dstn, Eef1a1, Eef1b2, Eef1e1, Eef1g, Eef2, Eif1, Eif3c,
Eif3d, Eif3l, Eif4a1, Eif4a2, Eif4g2, Eif5, Eif5a, Eno1, Eprs1, Esam, Etnk1, Fabp5, Fads1, Fam120a, Fam135a, Fam20c, Fam234a, Fat1, Fbl, Fdps, Fkbp2, Fn1, Gadd45g, Gars1, Gas5,
Gast, Gc, Gcg, Gch1, Gcsh, Glce, Gnas, Gpi, Gtf2a2, Gucy2c, H2az1, Hadh, Hip1, Hmgb1, Hmgb1-ps33, Hmgcr, Hmgcs1, Hmgn1, Hmgn3, Hnrnpa0, Hnrnpa3, Hnrnpab, Hnrnph1, Hsp90aa1, Hsp90ab1,
Hsp90b1, Hspa5, Hspa8, Iapp, Ica1, Id4, Idi1, Ids, Igfbp7, Insig1, Ipo5, Irs2, Isg20, Isl1, Itm2b, Kcnj11, Kdelr2, Kpna2, Krt18, Krt8, Ldhb, Litaf, Lman1, Eef1a1l2, LOC100360491,
Peg3, Zfas1, Rnf130, Smim48, Lrrc59, M6pr, Maged1, Magoh, Magt1, Manf, Maob, Mat2a, Mbd3, Mcm6, Mid1ip1, Mif, Msmo1, Muc13, Mylk, Naa15, Nars1, Nckap1, Ndrg1, Net1, Neurod1,
Ninj1, Nme2, Nnat, Nop10, Npm1, Nsg1, Nucb2, Nucleolin, Nup205, Oaz1, Odc1, Ostc, P4hb, Pabpc4, Pam, Pax6, Pbld1, Pclaf, Pcna, Pde3b, Pdia3, Pdia4, Pdia6, Pdlim1, Pdx1,
Pdzk1ip1, Pfn1, Pgam1, Pgm5, Pitpnb, Pkm, Ppp1ca, Ppp1r1a, Ppp4r2, Prim1, Prkar1b, Prpf8, Prph, Prss23, Psma1, Psmd2, Ptges3, Ptprn, Rab1a, Rab3d, Rack1, Rbbp7, Rbm3, Rbpms, Reep3,
Card19, Rnpep, Rpa3, Rpl10a, Rpl12, Rpl13a, Rpl18a, Rpl29, Rpl3, Rpl36, Rpl8, Rpn1, Rprml, Rps10, Rps15a, Rps17, Rps18, Rps21, Rps25, Rps26, Rps3, Rps9, Rpsa, Rrm2, Rybp,
S100a10, S100a4, Sar1a, Saraf, Scarb1, Scd, Scg2, Scg3, Scg5, Sdcbp, Sdf2l1, Sec11a, Sec11c, Sec13, Sec23b, Sec61a1, Selenos, Septin9, Serp1, Shmt1, Slc25a3, Slc2a2, Slc38a4, Slc7a5, Slco3a1,
Snap25, Snu13, Snx3, Snx5, Spcs2, Spcs3, Sphkap, Spry1, Sqle, Srm, Ssr1, St3gal1, Stc1, Stip1, Stmn1, Suclg1, Surf4, Swi5, Syt5, Sytl4, Tagln2, Tax1bp1, Tceal9, Tcf25, Tcp1,
Tesc, Tff3, Tfrc, Tm4sf4, Tmed2, Tmed9, Tmem109, Tmem185a, Tmem248, Tmem263, Tns3, Tpm4, Trim35, Tuba1c, Tubb5, Ube2c, Ube2s, Ube2v1, Ubl3, Ufm1, Ugt1a7c, Vcp, Vegfa, Vgf, Wdr83os,
Xpo6, Ywhaq, Ywhaz, Zdhhc14, Zfp330, Zwint

Study: GSE6428
